TCF4 DELETION MOUSE GSE12505 CREEDSID GENE 2866 UP
Mus musculus (genes given as human orthologs), ChEA3 benchmark signatures

Content: genes that go up after a single transcription factor is knocked out, knocked down or overexpressed (GEO study)

Genes (413):
ACSL5, ACTG1, ADGRE5, AHNAK, ALOX5AP, ANAPC5, APOE, ARF1, ARHGDIA, ARHGDIB, ARID5A, ARPC1B, ARPC2, ARPC3, ARPC5, ASAH1, ATF3, ATP13A2, ATP1B1, ATP1B3, ATP5F1A, ATP5F1B, ATP5F1D, ATP5F1E, ATP5MC3,
ATP5PF, ATP6AP1, ATP6V0E1, ATP6V1F, AURKAIP1, B2M, BCAP31, BLNK, BLVRA, BRK1, BTG2, C12orf57, C1QC, CADM1, CAPNS1, CAPZB, CCL4, CCNDBP1, CCR6, CD14, CD44, CD47, CD48, CD52, CD68,
CD69, CD7, CD81, CD83, CD8A, CD8B, CDC42, CDK2AP1, CFP, CHCHD1, CIAO2B, CLIC1, CLK1, CLPTM1L, CNN2, COA3, COX14, COX5A, COX6A1, COX7A2, COX8A, COXFA4, CRIP1, CRLF2, CSF2RBP1,
CSNK2B, CSRNP1, CST3, CTBP1, CTNNA1, CTSA, CTSB, CTSD, CXCL2, CYB5A, CYBB, CYC1, CYTH4, DAD1, DAZAP2, DBNL, DCTN3, DMAC1, DNAJC8, DOCK10, DUSP1, DYNLL1, EBP, EBPL, EEF1B2,
EEF2, EFHD2, EGR1, EIF3D, EIF3G, EIF3K, EIF4A2, EMC10, EMG1, EMP3, EVI2A, FAM174A, FAU, FCER1G, FLNB, FMNL2, FOS, FOSB, FTH1, FXYD5, GABARAP, GAS5, GBA1, GDPD3, GLMP,
GLRX5, GM2A, GNG10, GNG5, GOLGA7, GPR171, GPR18, GPR183, GPS1, H1-2, H2AZ1, H3-3A, H3-3B, HERPUD1, HHEX, HIGD2A, HPRT1, HSPA1A, HSPA1B, HSPA5, HSPD1, HSPE1, ICAM1, IER2, IER5,
IFI30, IFNAR2, IFRD1, IGLC2, IL1B, IL5, IMMP1L, IMPDH2, IRF7, ISCU, ITGB2, ITM2C, JCHAIN, JTB, JUNB, KLF2, KLF4, KLF6, KLK1, KLRD1, KRTCAP2, LAMTOR5, LAPTM4A, LCP1, LDHA,
LEFTY1, LGALS3, LGMN, LITAF, LSP1, LY6D, LY6E, M6PR, MAGOH, MAN2B1, MANF, MCL1, MDH2, MICOS10, MIEN1, MORF4L2, MPC1, MPND, MRFAP1, MRPL18, MRPL23, MRPL24, MRPL43, MRPS16, MYL12B,
MYL6, NACA, NAGA, NAPSA, NAXE, NDUFA1, NDUFA2, NDUFA3, NDUFA6, NDUFA9, NDUFB3, NDUFB5, NDUFB6, NDUFS3, NEDD8, NEK9, NFKB1, NONO, NOP10, NPM1, NPTN, NR2F6, NR4A1, NRROS, NT5C,
NUAK2, OAT, OSER1, P2RY14, P4HB, PABPC1, PCBD2, PCBP1, PCBP2, PCNA, PDCD6, PEPD, PGLS, PHB2, PHF5A, PICALM, PIGP, PITPNA, PLAUR, PLBD1, PLD3, PLD4, PLP2, PLXDC1, PNP,
POLR1D, POLR2L, PPDPF, PPIA, PPM1M, PPP1CA, PROCR, PRR13, PSMA2, PSMA4, PSMB4, PSMB5, PSMB6, PSMB9, PSMD8, PSME2, PTGER4, PTMA, PTPN6, PTPRF, RAB33B, RABAC1, RAC1, RAC2, RAMP1,
RANBP1, RAP1B, RASL11B, RBM3, RBM8A, RELL1, RHEB, RHOA, RHOG, RILPL2, RMND5B, RNF130, RNF149, RNH1, ROGDI, RPL12, RPL22, RPL22L1, RPL26, RPL27, RPL27A, RPL32, RPL34, RPL35A, RPL36A,
RPL36AL, RPL37A, RPL4, RPL41, RPL6, RPL7, RPLP1, RPN1, RPS12, RPS15A, RPS17, RPS21, RPS23, RPS24, RPS25, RPS26, RPS27L, RPS6KA1, RPS7, RPS9, RRAGC, S100A6, S100A8, S100A9, SARAF,
SASH3, SAT1, SCAND1, SDHB, SELENOK, SELPLG, SEM1, SERF2, SERP1, SF3B6, SFT2D1, SH3BGRL3, SIRT7, SKAP2, SLAMF9, SLC15A4, SLC25A5, SLC35B1, SLC3A2, SLIRP, SLPI, SMDT1, SNF8, SNHG8, SNRNP25,
SNRPE, SNRPF, SNX18, SNX3, SORL1, SPCS1, SPCS2, SPCS3, SPIB, SRGN, SRP14, SRSF5, SRSF9, SSNA1, STK17B, STX16, STX7, SUB1, SUCLG1, SUMO2, SYNGR2, TAF13, TALDO1, TAMALIN, TAPBP,
TCP1, TECR, TENT5C, TEX2, TIPE2, TM2D2, TMBIM6, TMEM128, TMEM147, TMEM14C, TMEM160, TMEM208, TMEM230, TMEM256, TMEM50A, TMEM50B, TNFAIP3, TNFRSF13B, TPM4, TSPAN13, TSPO, TUBA1A, TUSC1, TXNIP, U2AF1,
UBE2A, UPB1, UQCRFS1, UQCRH, VAMP8, VDAC2, VKORC1, VPS37B, WNK1, YWHAH, ZFP36, ZMIZ2, ZMPSTE24
